Organism: Homo sapiens
Source: BioGRID ORCS
Library: Human Activity-optimized genome-wide library (CRISPRn, knockout, Cas9)
Format: Pool, positive selection
Genes scored: 236
Analysis: Kolmogorov-Smirnov
Study: Zou Y (2020), PMID 32939090

Hits (236):
SYNGR1 TMEM164 CHP1 RCAN3 KEAP1 ZNF326 MRPL10 TMEM116 JADE2 CPM LPCAT3 CACNG7 MLLT1 DNAH3 DUSP23 TXNRD1 PGBD4 CCNP GRAMD2A ACRBP KRTAP9-6 SLC40A1 SLC17A6 VIPR2 SCTR
FSTL5 HSPBAP1 SH3BP5 MAPKAP1 FPR2 PEX1 SMG9 AGPS ATXN10 MRPS10 AGPAT3 LINGO4 PTN WDSUB1 TRAM1L1 COX8A PRAMEF19 TNFSF15 PHKA1 CCR1 SCGN ENO3 MIS18A CIMIP2C PCDHAC2
ZNF793 FOXS1 CREBL2 R3HCC1L MDH2 ZNF576 EVL ELOA KSR1 SLC2A4RG NPR1 EIF2S3 CDKN2A CDK5 XDH USP9X VEGFD PPP4R2 CNN3 PSG8 ADAM32 DCAF7 CNBD1 HGH1 NOX4
NPFFR1 SLC26A4 C14orf180 TBL1Y ZIK1 TGIF2LX MMD APOB CCDC178 ZNF696 XRCC3 RNF220 C15orf61 EBI3 TAS2R14 MAP1B ACAP2 ACSL4 ARHGAP12 USP20 FCF1 TUBB4A UPK3BL1 TCEA1 H2AC20
UNK EZR TRPM7 PPP2R3B NOS1 TEX26 OAZ3 YDJC JARID2 AIPL1 TMEM203 SLC39A10 FCRL5 PPP3CB DSC2 GTF2A1L PRKCE OSBPL9 SORT1 APOA5 FBLN7 CMPK1 CLEC1B RBMXL1 CYP2C8
SH2D5 B4GALT6 TIMM17B VWC2 FGFBP2 YPEL2 ART4 LCLAT1 ETV4 EIF2S2 MARCHF4 TRAPPC6A MEGF10 TRPC7 BPY2C ZSCAN30 HYLS1 GALNT14 CD1D FOXD3 ADCY3 MAN2C1 GRPR ANKRD46 HAS1
TLR1 UCK1 LMO1 GRAMD1B PAOX HLA-B CCDC122 PEX10 BIRC6 RNF32 NAGS CXXC5 AARD MCRS1 LPCAT1 DEFB136 CASTOR1 NR0B1 SFT2D3 CR1 LEPROTL1 REG4 FAR1 MAGOH THAP8
NUMBL SUSD4 SEMA6B SLFN5 FOXB2 GTF2H2C_2 ACOT8 TACO1 RALGAPA1 PLCB2 SCP2D1 CXCL3 CTBP2 SCN10A PKD1 ZNF383 MEIOB UGT1A10 BRD7 RAB39A SLC45A4 WSB1 BRI3BP TRPC4 ARHGEF35
OXCT1 ADAM30 PHRF1 TMEM41B TDRD3 HSP90B1 PEX11G TAB2 NYNRIN RXFP3 TMCC3 H4C5 APEX2 LRRC49 ZNF701 GMEB2 GCC2 OTOP1 CAPN15 GRB14 USP2 FBL ATF3 ABCD3 KCTD4
ATP2B4 LINC02915 ARPP21 ZBTB6 PDYN POP5 SYK PIGQ LHFPL1 TRIP13 SNHG28

Screen: Increased resistance to ferroptosis inducing chemical in OVCAR-8, 1S,3R-RSL3 1 µM
KO of the hit gene increases resistance to ferroptosis inducing RSL3
Cells: OVCAR-8 (Ovarian Cancer Cell Line)
Setup: Drug Exposure, 8 Days, 1S,3R-RSL3 1 µM
Phenotype: response to chemicals
